# BE-05-KR03_0.1uM

Organism: Homo sapiens
Source: Harmonizome dataset NIBR DRUG-seq U2OS MoA Box Gene Expression Profiles
Set type: drug perturbation
Association: gene-drug perturbation associations by differential expression of gene following drug perturbation
Measurement: gene expression by RNA-seq

Dose=0.1uM, 5-chloro-N4-(2-(isopropylsulfonyl)phenyl)-N2-(2-methoxy-4-(4-(4-methylpiperazin-1-yl)piperidin-1-yl)phenyl)pyrimidine-2,4-diamine, Inhibitors of Signal Transduction Pathways;ALK Inhibitors targeting ALK (Novartis, 16038120)

Increased expression (58):
RPLP1, COX8A, JPT1, COX7A2, RPLP2, COX6A1, FAU, BLOC1S1, COX5B, NDUFA11, TMEM258, ELOB, RPS26, RPS10, RPS16, S100A2, UQCR11, ANAPC11, NDUFB7, OST4, S100A6, RPS9, ZNF90, TOMM5, TMSB10,
BOLA2B, POLR2L, SIVA1, GSTP1, S100A9, LGALS1, LAMTOR4, RPL35, RPS14, YIF1A, C12orf57, UBA52, PSMB4, ROMO1, RPS3, PSMB6, DDTL, RPS15, NDUFB11, COX6B1, RPLP0, C19orf53, NENF, LAGE3, TSTD1,
RPS19, MRPL14, PFDN5, UBC, RPL19, UBL5, RPL28, RPS11

Decreased expression (1):
- CELF1 (CUGBP Elav-like family member 1)

Link: https://pubchem.ncbi.nlm.nih.gov/compound/16038120
